Organism: Homo sapiens
Source: Harmonizome dataset Tahoe Therapeutics Tahoe 100M Perturbation Atlas
Set type: drug perturbation
Association: gene-drug perturbation associations by differential expression of gene following drug perturbation
Measurement: gene expression by RNA-seq

Increased expression (100):
CEACAM5, SPTBN1, GPRC5A, DSPP, ST14, MYOF, FNDC3B, HYOU1, MACC1, MBNL2, PDIA3, CLDN4, PRELID2, AHR, TRAK1, STK24, TRIM2, TNFRSF10B, TOP2A, ANLN, LYZ, RAD51B, JUP, UMAD1, TNFRSF21,
PRSS3, HUWE1, SH3RF1, AKAP9, ARHGAP42, FTH1, LPP, ESRP1, SAMD12, CEMIP2, RNF213, MUC17, NFE2L1, EXT1, CAPN8, PCBP2, PDIA6, SNX9, GFPT1, SLC7A11, ARHGAP26, DNAJC3, ATXN1, TES, ACTN4,
CTNNB1, CALR, MAL2, LRRTM4, ANXA11, CNKSR3, MYH9, RBM47, CASK, LIPH, DDX60, CTNND1, CNOT1, APLP2, CEMIP, TNRC18, ZNF292, ADAM10, PABPC1, MBNL1, CLMN, KLF3, GOLGB1, AVL9, SPAG9,
ZC3H12B, KDM4C, SEL1L, MGAM2, CTSE, EZR, CLINT1, CTNNA1, SHROOM3, ALPK1, COG5, TMF1, CLTC, LRBA, LCOR, EIF4G2, TJP1, FAT1, ECT2, ELF3, PTEN, UGT1A6, TBL1XR1, RALGAPA2, MUC1

Decreased expression (100):
PTMA, TPT1, TMSB10, NPSR1, RPS6, RPL35A, FTL, ATP1B1, HSPA5, CDK6, RPS25, S100A6, S100A10, RPL34, RPLP1, AGR2, EHBP1, BACE2, HLA-A, RPL38, RPL36A, SOX4, RPS8, LCN2, RPL23,
RPS19, TMSB4X, S100A11, ATF5, RPS24, RPL19, TRPS1, B2M, HLA-B, RPS27A, HSP90B1, RPL26, RPS21, MAML2, HNRNPA2B1, ENO1, RPS16, SCD, TM4SF1, SLC38A1, RPS29, GAPDH, HSP90AA1, PGK1, CHCHD2,
RPL37A, MTHFD1L, KPNB1, ZMYND8, HLA-C, WDR45B, HLA-E, TMC5, FUS, ACACA, TAF15, FDPS, S100A9, RPL9, RPL5, IER3, PSMA7, LMNA, EEPD1, RPL7A, HMGB1, CCND1, EIF3A, RPS13, ASPH,
TFRC, AHNAK, UBASH3B, GPATCH8, RPS14, IFI6, H3-3B, EIF1, RPL8, RPL12, SEC61G, RRBP1, EPCAM, GNB1, RPL31, RAI1, TAF1D, RSL1D1, THOC2, DLC1, SERF2, TRIM56, GNAS, TMEM181, WSB1

Gene set: Pexidartinib (hydrochloride)_KATO III
Pexidartinib (hydrochloride) perturbation in KATO III cell line (Tahoe Therapeutics)
